# LJP006 HA1E 24H-geldanamycin-10

Organism: Homo sapiens
Source: Enrichr library LINCS L1000 Chem Pert
Set type: genes differentially expressed after treatment with a drug or compound
Resource: https://clue.io/

Up-regulated or higher (90):
NELL2, RGS2, PDE8B, A2M, TMT1A, FAM13A, FXR1, FCGBP, PIK3R3, CHI3L1, SLPI, UCP2, C1QA, DDIT4, MTUS1, CEACAM1, SLC2A3, HSD17B11, FCER1G, DNAJC12, KCTD14, EIF4B, WFDC2, COL2A1, SYNE1,
CXADR, MAOA, IFITM1, IGHMBP2, PLAAT3, NBEA, TESC, CEBPD, TSPAN13, VWA5A, NNAT, SLC11A2, EPHX1, LITAF, HSPA1A, CPM, CD14, CNPY3, CD163, HSPA8, LRRC1, C3AR1, SPP1, PEG3, HSPH1,
CA11, LTF, KCNJ2, FGG, GNAL, MUC5B, PROM1, RGS1, CP, MAOB, CFI, RARRES1, C1QB, APOE, WFS1, FRY, GLUL, LYZ, APOBEC3G, MNDA, SELENOP, FGFR2, KLHL24, PTPN6, TMC5,
RAD21, NNT, LY6E, PTK2B, CCDC28A, APOC1, COL3A1, P3H2, DCAF16, ATP9A, COCH, WFDC1, GLDC, MMP9, FAM117A

Down-regulated or lower (86):
MOK, CFLAR, PMEPA1, IER3, CCDC85B, MFAP5, LOX, POSTN, CCL2, GATA2, FBN1, SERPINE1, CD36, UAP1, SRPX, PDLIM2, TUBB3, TP53I3, SNAI2, ID3, JUN, CXCL14, CCND1, GADD45B, AXL,
RRS1, ITGAE, STUB1, SPOCK1, WSB2, ADGRG1, PHLDA2, LMNA, UPP1, EREG, MARCKS, INHBA, INSIG1, JAG1, FOSL1, ALCAM, EMP1, THBS1, FABP5, MCL1, GLIPR1, GREM1, MRPL24, SERTAD2, TNC,
CEP170, KLF6, PFKP, ALDH1A3, TNFRSF12A, BNIP3, C6orf62, CREB1, EFNB2, SERPINB2, SEMA3C, UBE2E3, PLAU, EPHB2, ELK3, CYP1B1, PDGFA, TUBB2A, KLF10, MICAL2, SOX4, IGFBP3, FAH, IFRD2, CYTH1,
PUS7, LMCD1, PHLDA1, TPM1, NRG1, TGFBI, KLF4, BHLHE40, VCAN, DLX2, CXCL12
